Organism: Homo sapiens
Source: Harmonizome dataset NIBR DRUG-seq U2OS MoA Box Gene Expression Profiles
Set type: drug perturbation
Association: gene-drug perturbation associations by differential expression of gene following drug perturbation
Measurement: gene expression by RNA-seq

Increased expression (149):
MYL6 TRAP1 RRP9 MYL9 BAG6 KRT17 KRT8 SNRPB HSPB1 LMNA DDAH2 PQBP1 CALR NT5C PDLIM4 TPM2 CTSD COMMD4 UBB CLU CUEDC2 TMEM214 PMEPA1 RPL35 RPL37A
SLC52A2 RPS15 SCAND1 SEC61A1 EIF5AL1 BOP1 C19orf33 PPIB ATP5F1D MFAP2 MAP2K2 TIMM17B PPP1R9B P4HB ALG3 TWF2 NUDT1 C19orf53 PHPT1 PLEC PLXNB2 ARL2 YDJC AP2S1 ATOX1
MRPL30 RPS27 CCNI EIF3G COX6B1 GSDMD TMEM109 MS4A4A CLTB CENPB GPS1 RPL18A TANK MAP4 ACTN4 MAGED2 GALE PRDX2 CHTF18 INTS1 RPLP2 PES1 RPL39 MZT2B CLPTM1
PYCR1 ZYX RPL37 RABAC1 PPDPF MDK ADRM1 HSD17B10 GSN PTOV1 GAMT GAPDH INTS11 TKT FASTKD4 UBXN1 XRCC1 CD151 AUP1 RANGAP1 LY6E SNAPC2 CCT7 EEF1A2 ZDHHC12
NDUFB10 TP53I3 FBXW5 MVP GPC1 DDRGK1 ADGRE5 MPG CSAG3 MCRIP1 SAFB RHOG ELOB SNRPD2 POLR2E YIF1B CST3 UBTF EIF6 S100A9 TAGLN2 ATAD3B THY1 CSNK1E P3H1
NDUFA13 RNASEH1 SHISA5 LGALS3BP CCND1 RPS29 CALM3 EDF1 FUS A1BG BCL2L12 VPS28 FAAP20 HSPBP1 INO80E BCAR1 HMGA1 MRPL12 NOC2L PTGES2 GNB2 SLC75A1 TRIM47 ASAH1

Decreased expression (196):
EID2, RPS3A, PRDX3, TPT1, PRPSAP2, HMGN3, SEPTIN2, EEF1A1, SRSF3, VPS41, HINT1, PCLAF, RPL9, PPP1CC, TARDBP, PGK1, IFNGR1, MTHFD2, KTN1, TYMS, RHOBTB3, RPL6, DUT, SLC25A5, SLAIN2,
GLRX5, BTN3A3, RAN, SMYD2, RPS8, RPS4X, MORF4L1, SLC38A2, TPM1, TMEM45A, MRFAP1, DCUN1D5, RAB32, NBEAL1, RPS27A, U2SURP, MAP1LC3B, YBX3, GNA13, TAF11, TMED10, STXBP6, BAG2, GNAS, DTX3L,
LRRC37B, C12orf75, CHCHD2, SLBP, MAGEA12, PTPN2, DYNLL1, TUBB6, PRNP, RHOA, ATP1B3, ANXA10, RPL7, UHMK1, ECHDC1, RPL5, PYURF, HNRNPF, LDHA, DCPH1, AMZ2, BOD1, NPR2, PRPF38A, UBE2D3,
CNIH1, CDC6, VRK2, MAGEA1, PDE7A, SPTLC1, NDFIP2, DDX56, MAGEA4, PAPOLA, PNPLA4, PPP3CA, CFH, STAU1, PGCKA1, PCMT1, MGST1, CCDC90B, BLOC1S4, MFF, EID1, SRSF9, CHCHD1, FBXO7, SNRPD3,
HYLS1, OSTC, JPT1, YY1, SHQ1, ARL6IP1, RPS12, EIF2S2, ATP5MGL, SUPT7L, NMD3, ERH, CNBP, TAF9, KIAA1191, LAMTOR5, RPS23, PTS, COX5A, TFG, GMFB, TCP1, CNN3, CLPTM1L, ADNP,
WASHC5, TSPYL5, LDHB, TUBA1B, RHNO1, ZFYVE21, PGRMC1, EIF2B2, KCTD3, CSTF3, AKIRIN2, CCDC152, C11orf58, GTF3C6, NDC1, NPM1, MPLKIP, HJURP, SNAP23, ERBIN, GLRX, MAPK1IP1L, ITGB3BP, CCDC50, COA4,
RAI1, GINS1, BTF3L4, OLA1, MCM3, SNAPC5, ACKR3, B2M, HNRNPC, WARS2, PIGW, BNIP2, GABARAPL2, ZNF518B, CCNB1IP1, SART3, RNGTT, VDAC1, MBOAT2, CEP55, MSMO1, EIF3L, CCT6A, SRSF2, SACK1D,
RAB5IF, RPL22, SDHAF3, RRM2, FAM107B, CMSS1, JPT2, ST20-MTHFS, FKBP1B, FTH1, TRRAP, CCNE2, ARPC2, AKT3, ACTL6A, NPC2, TUBD1, ANKRD37, MRPL18, CANX, PPP2CB

Gene list: BD-85-GY20_1uM
Dose=1uM, 3-Benzyl-7-hydroxy-4-methyl-2H-chromen-2-one, 17beta-Hydroxysteroid Dehydrogenase Type 3 (17beta-HSD3) Inhibitors targeting HSD17B3 (Novartis, 5338538)
Link: https://pubchem.ncbi.nlm.nih.gov/compound/5338538
